Gene set: etidronic-acid
Species: Homo sapiens
Database: Harmonizome dataset LINCS L1000 CMAP Chemical Perturbation Consensus Signatures
Set type: small molecule perturbation
Association: gene-small molecule associations by differential expression of gene following small molecule perturbation
Measurement: gene expression by L1000 assay

Increased expression (3):
CANT1, CLIC1, CEP57

Decreased expression (2):
- PUF60 (poly(U) binding splicing factor 60)
- FABP4 (fatty acid binding protein 4)
